Set: BRD-A30395175_-666_HEPG2_6.0_h_10.0_um
Species: Homo sapiens
Database: Harmonizome dataset LINCS L1000 CMAP Signatures of Differentially Expressed Genes for Small Molecules
Set type: small molecule perturbation
Association: gene-small molecule associations by differential expression of gene following small molecule perturbation
Measurement: gene expression by L1000 assay

Increased expression (46):
- 1060P11.3
- ADAMTS1 (ADAM metallopeptidase with thrombospondin type 1 motif 1)
- ANKRD10 (ankyrin repeat domain 10)
- CD59 (CD59 molecule (CD59 blood group))
- CHL1 (cell adhesion molecule L1 like)
- CHST2 (carbohydrate sulfotransferase 2)
- COQ8A (coenzyme Q8A)
- CXCL13 (C-X-C motif chemokine ligand 13)
- CXCL14 (C-X-C motif chemokine ligand 14)
- CXCL5 (C-X-C motif chemokine ligand 5)
- CXCL8 (C-X-C motif chemokine ligand 8)
- DNAJC12 (DnaJ heat shock protein family (Hsp40) member C12)
- ECI2 (enoyl-CoA delta isomerase 2)
- EML3 (EMAP like 3)
- FAM30A (family with sequence similarity 30 member A)
- FOLR1 (folate receptor alpha)
- HLA-DQA1 (major histocompatibility complex, class II, DQ alpha 1)
- HOPX (HOP homeobox)
- IMPA2 (inositol monophosphatase 2)
- KLK11 (kallikrein related peptidase 11)
- KRT1 (keratin 1)
- LMO4 (LIM domain only 4)
- ME1 (malic enzyme 1)
- MMP7 (matrix metallopeptidase 7)
- NT5DC2 (5'-nucleotidase domain containing 2)
- PEBP1 (phosphatidylethanolamine binding protein 1)
- PGGHG (protein-glucosylgalactosylhydroxylysine glucosidase)
- RCAN1 (regulator of calcineurin 1)
- RCN1 (reticulocalbin 1)
- RGS2 (regulator of G protein signaling 2)
- RUNX3 (RUNX family transcription factor 3)
- SESN1 (sestrin 1)
- SFN (stratifin)
- SLC4A4 (solute carrier family 4 member 4)
- SLC7A1 (solute carrier family 7 member 1)
- SORD (sorbitol dehydrogenase)
- SPRR2B (small proline rich protein 2B)
- TENT5A (terminal nucleotidyltransferase 5A)
- TFF3 (trefoil factor 3)
- TFPI (tissue factor pathway inhibitor)
- TIMM9 (translocase of inner mitochondrial membrane 9)
- TNFAIP6 (TNF alpha induced protein 6)
- TSPAN13 (tetraspanin 13)
- UBE2E1 (ubiquitin conjugating enzyme E2 E1)
- UCHL1 (ubiquitin C-terminal hydrolase L1)
- UGCG (UDP-glucose ceramide glucosyltransferase)

Decreased expression (57):
- EREG (epiregulin)
- TIMP3 (TIMP metallopeptidase inhibitor 3)
- NT5E (5'-nucleotidase ecto)
- THBS1 (thrombospondin 1)
- FGFR2 (fibroblast growth factor receptor 2)
- MXRA5 (matrix remodeling associated 5)
- SHB (SH2 domain containing adaptor protein B)
- GBP1 (guanylate binding protein 1)
- ARL4C (ARF like GTPase 4C)
- ID1 (inhibitor of DNA binding 1)
- RTN1 (reticulon 1)
- THBS2 (thrombospondin 2)
- SRC (SRC proto-oncogene, non-receptor tyrosine kinase)
- ACTA2 (actin alpha 2, smooth muscle)
- FBXL12 (F-box and leucine rich repeat protein 12)
- ADM (adrenomedullin)
- SNAI2 (snail family transcriptional repressor 2)
- IPO13 (importin 13)
- MYO1B (myosin IB)
- EIF5 (eukaryotic translation initiation factor 5)
- MN1 (MN1 proto-oncogene, transcriptional regulator)
- CYP4B1 (cytochrome P450 family 4 subfamily B member 1)
- CD44 (CD44 molecule (IN blood group))
- RAPGEF5 (Rap guanine nucleotide exchange factor 5)
- CAV1 (caveolin 1)
- CD93 (CD93 molecule)
- TMEM204 (transmembrane protein 204)
- ZNF395 (zinc finger protein 395)
- DIPK1A (divergent protein kinase domain 1A)
- SULF1 (sulfatase 1)
- SOX11 (SRY-box transcription factor 11)
- TMSB15A (thymosin beta 15A)
- GNAS (GNAS complex locus)
- ANPEP (alanyl aminopeptidase, membrane)
- RFTN1 (raftlin, lipid raft linker 1)
- CES1 (carboxylesterase 1)
- CAMSAP2 (calmodulin regulated spectrin associated protein family member 2)
- COL11A1 (collagen type XI alpha 1 chain)
- TRIM2 (tripartite motif containing 2)
- FILIP1L (filamin A interacting protein 1 like)
- CXCL9 (C-X-C motif chemokine ligand 9)
- SLC7A7 (solute carrier family 7 member 7)
- SEMA3C (semaphorin 3C)
- NID1 (nidogen 1)
- MFAP5 (microfibril associated protein 5)
- EPAS1 (endothelial PAS domain protein 1)
- JAG1 (jagged canonical Notch ligand 1)
- GSTA1 (glutathione S-transferase alpha 1)
- SNX13 (sorting nexin 13)
- CCN1 (cellular communication network factor 1)
- ASPN (asporin)
- IGFBP7 (insulin like growth factor binding protein 7)
- CD40 (CD40 molecule)
- PLN (phospholamban)
- DHRS3 (dehydrogenase/reductase 3)
- IGL (immunoglobulin lambda locus)
- RGCC (regulator of cell cycle)
